Gene list: acetylsalicylsalicylic acid-2223
Species: Homo sapiens
Database: Harmonizome dataset CMAP Signatures of Differentially Expressed Genes for Small Molecules
Set type: small molecule perturbation
Association: gene-small molecule associations by differential expression of gene following small molecule perturbation
Measurement: gene expression by microarray

Increased expression (96):
- DOK4 (docking protein 4)
- SPOCK2 (SPARC (osteonectin), cwcv and kazal like domains proteoglycan 2)
- KLK2 (kallikrein related peptidase 2)
- INHA (inhibin subunit alpha)
- TLR1 (toll like receptor 1)
- KLK15 (kallikrein related peptidase 15)
- EXOC6B (exocyst complex component 6B)
- PCNX1 (pecanex 1)
- AIF1 (allograft inflammatory factor 1)
- RALGAPA1 (Ral GTPase activating protein catalytic subunit alpha 1)
- XRCC2 (X-ray repair cross complementing 2)
- NT5M (5',3'-nucleotidase, mitochondrial)
- ARHGEF38 (Rho guanine nucleotide exchange factor 38)
- CHST4 (carbohydrate sulfotransferase 4)
- PARD6B (par-6 family cell polarity regulator beta)
- SLC11A1 (solute carrier family 11 member 1)
- PRKCI (protein kinase C iota)
- RAB6A (RAB6A, member RAS oncogene family)
- FAM131A (family with sequence similarity 131 member A)
- PCDHA5 (protocadherin alpha 5)
- RUFY3 (RUN and FYVE domain containing 3)
- TUBA3C (tubulin alpha 3c)
- ERCC4 (ERCC excision repair 4, endonuclease catalytic subunit)
- PCDH11X (protocadherin 11 X-linked)
- DIO2 (iodothyronine deiodinase 2)
- ALDOB (aldolase, fructose-bisphosphate B)
- TRIM3 (tripartite motif containing 3)
- MBNL2 (muscleblind like splicing regulator 2)
- GDPD2 (glycerophosphodiester phosphodiesterase domain containing 2)
- RARB (retinoic acid receptor beta)
- PLEKHA2 (pleckstrin homology domain containing A2)
- GNG13 (G protein subunit gamma 13)
- PMS2P2 (PMS1 homolog 2, mismatch repair system component pseudogene 2)
- MT4 (metallothionein 4)
- TGFB1 (transforming growth factor beta 1)
- MALL (mal, T cell differentiation protein like)
- KLHL29 (kelch like family member 29)
- CCNK (cyclin K)
- IL11 (interleukin 11)
- ZNF423 (zinc finger protein 423)
- NAALAD2 (N-acetylated alpha-linked acidic dipeptidase 2)
- CFHR4 (complement factor H related 4)
- COL7A1 (collagen type VII alpha 1 chain)
- HBEGF (heparin binding EGF like growth factor)
- H3C11 (H3 clustered histone 11)
- IL6ST (interleukin 6 cytokine family signal transducer)
- LRRFIP1 (LRR binding FLII interacting protein 1)
- BCO1 (beta-carotene oxygenase 1)
- CYP4F12 (cytochrome P450 family 4 subfamily F member 12)
- SPOCK1 (SPARC (osteonectin), cwcv and kazal like domains proteoglycan 1)
- LYST (lysosomal trafficking regulator)
- LRP12 (LDL receptor related protein 12)
- RABGAP1 (RAB GTPase activating protein 1)
- USP48 (ubiquitin specific peptidase 48)
- WNK1 (WNK lysine deficient protein kinase 1)
- BRF1 (BRF1 general transcription factor IIIB subunit)
- SLC6A12 (solute carrier family 6 member 12)
- ZSWIM1 (zinc finger SWIM-type containing 1)
- MC2R (melanocortin 2 receptor)
- CTBP2 (C-terminal binding protein 2)
- C8orf44 (chromosome 8 putative open reading frame 44)
- LRCH4 (leucine rich repeats and calponin homology domain containing 4)
- CEACAM1 (CEA cell adhesion molecule 1)
- ERO1B (endoplasmic reticulum oxidoreductase 1 beta)
- BTN3A1 (butyrophilin subfamily 3 member A1)
- DNAI2 (dynein axonemal intermediate chain 2)
- MED18 (mediator complex subunit 18)
- NF2 (NF2, moesin-ezrin-radixin like (MERLIN) tumor suppressor)
- MTCP1 (mature T cell proliferation 1)
- ITGAM (integrin subunit alpha M)
- MLN (motilin)
- CFLAR (CASP8 and FADD like apoptosis regulator)
- TSPOAP1 (TSPO associated protein 1)
- MLXIP (MLX interacting protein)
- GSK3A (glycogen synthase kinase 3 alpha)
- REC8 (REC8 meiotic cohesin complex component)
- GPRIN2 (G protein regulated inducer of neurite outgrowth 2)
- SORBS2 (sorbin and SH3 domain containing 2)
- MSL3 (MSL complex subunit 3)
- SMIM14 (small integral membrane protein 14)
- IL2RB (interleukin 2 receptor subunit beta)
- GLB1L (galactosidase beta 1 like)
- TGFBR3 (transforming growth factor beta receptor 3)
- TBC1D2 (TBC1 domain family member 2)
- TGM2 (transglutaminase 2)
- SPRR2B (small proline rich protein 2B)
- FGFBP1 (fibroblast growth factor binding protein 1)
- CA5B (carbonic anhydrase 5B)
- TAOK1 (TAO kinase 1)
- ZC2HC1C (zinc finger C2HC-type containing 1C)
- ONECUT2 (one cut homeobox 2)
- CACNB1 (calcium voltage-gated channel auxiliary subunit beta 1)
- FABP2 (fatty acid binding protein 2)
- ITPKA (inositol-trisphosphate 3-kinase A)
- C1QTNF1 (C1q and TNF related 1)
- SUGP1 (SURP and G-patch domain containing 1)

Decreased expression (99):
ACTG2, AP1S1, APOLD1, ARHGAP4, ARHGEF17, ASPSCR1, BCL11B, BTBD2, CAPG, CBX8, CDK18, CDK3, CES3, CLCN2, CLCN6, CPTP, DENND2B, DSCAM, DTX2, DYRK3, ETNK2, EXD3, FOXC1, FRS2, GAMT,
GCNT2, GPR27, GPR87, GRPR, GSTM5, GTPBP2, H2AC13, H2AC15, HLA-J, HMOX1, IDI2-AS1, IFT54, IL4R, IRF2BP1, JUNB, KCTD15, KLHL25, LAMA3, LIME1, LRRC61, MATK, MBIP, MRPL41, MRPL52, NEUROD4,
NFE2L3, NIPAL2, NLRX1, NOL12, NPM3, ODAD2, OSGIN1, OVGP1, PADI1, PALM, PCDHB13, PDK1, PITPNM1, PLXNA3, POMT2, POTEKP, R3HCC1L, RAB3IL1, RAD54L2, RASAL1, RNF39, RPL10L, RPL23AP32, RUSF1, S100A2,
SEC14L5, SETD1A, SIPA1, SLC20A2, SOX3, TBC1D19, TCTN2, TDRD1, TEAD3, TGFB1I1, TRPV1, TWF2, TYRP1, URB2, VPS50, WNT10B, XKR8, XRCC3, XYLT2, ZBTB48, ZNF204P, ZNF442, ZNF74, ZNF787
